# LJP009 HEPG2 24H-PD-0325901-1.11

Organism: Homo sapiens
Source: Enrichr library LINCS L1000 Chem Pert
Set type: genes differentially expressed after treatment with a drug or compound
Resource: https://clue.io/

Up-regulated or higher (108):
- ABHD4 (abhydrolase domain containing 4, N-acyl phospholipase B)
- ACAA1 (acetyl-CoA acyltransferase 1)
- ADGRG2 (adhesion G protein-coupled receptor G2)
- ADH1B (alcohol dehydrogenase 1B (class I), beta polypeptide)
- AHNAK (AHNAK nucleoprotein)
- AKR1C1 (aldo-keto reductase family 1 member C1)
- AKR1C2 (aldo-keto reductase family 1 member C2)
- AKR1C3 (aldo-keto reductase family 1 member C3)
- ALDH3B1 (aldehyde dehydrogenase 3 family member B1)
- ALDOB (aldolase, fructose-bisphosphate B)
- ANXA6 (annexin A6)
- APOE (apolipoprotein E)
- BEX1 (brain expressed X-linked 1)
- BTG1 (BTG anti-proliferation factor 1)
- C5 (complement C5)
- C7 (complement C7)
- CAT (catalase)
- CCL2 (C-C motif chemokine ligand 2)
- CCL5 (C-C motif chemokine ligand 5)
- CCNG2 (cyclin G2)
- CDC42EP4 (CDC42 effector protein 4)
- CEBPA (CCAAT enhancer binding protein alpha)
- CHI3L2 (chitinase 3 like 2)
- CPS1 (carbamoyl-phosphate synthase 1)
- CRYAB (crystallin alpha B)
- CSTA (cystatin A)
- CYFIP2 (cytoplasmic FMR1 interacting protein 2)
- DAPK1 (death associated protein kinase 1)
- DDB2 (damage specific DNA binding protein 2)
- DDIT4 (DNA damage inducible transcript 4)
- DDX3Y (DEAD-box helicase 3 Y-linked)
- DMD (dystrophin)
- DST (dystonin)
- ERBB2 (erb-b2 receptor tyrosine kinase 2)
- FABP4 (fatty acid binding protein 4)
- FADS1 (fatty acid desaturase 1)
- FGFR3 (fibroblast growth factor receptor 3)
- FMO2 (flavin containing dimethylaniline monoxygenase 2)
- FOLR1 (folate receptor alpha)
- FOXO4 (forkhead box O4)
- FXYD2 (FXYD domain containing ion transport regulator 2)
- FXYD3 (FXYD domain containing ion transport regulator 3)
- GATM (glycine amidinotransferase)
- GC (GC vitamin D binding protein)
- GOLGA8H (golgin A8 family member H)
- GPC3 (glypican 3)
- GPER1 (G protein-coupled estrogen receptor 1)
- GSTA1 (glutathione S-transferase alpha 1)
- GSTA4 (glutathione S-transferase alpha 4)
- HBB (hemoglobin subunit beta)
- HMGCS1 (3-hydroxy-3-methylglutaryl-CoA synthase 1)
- HMGCS2 (3-hydroxy-3-methylglutaryl-CoA synthase 2)
- HMOX1 (heme oxygenase 1)
- HOXA5 (homeobox A5)
- HSPA1A (heat shock protein family A (Hsp70) member 1A)
- ID2 (inhibitor of DNA binding 2)
- IFI27 (interferon alpha inducible protein 27)
- KCNJ16 (potassium inwardly rectifying channel subfamily J member 16)
- KLF4 (KLF transcription factor 4)
- LMO2 (LIM domain only 2)
- LY6D (lymphocyte antigen 6 family member D)
- LY75 (lymphocyte antigen 75)
- LY86 (lymphocyte antigen 86)
- MAGED1 (MAGE family member D1)
- MAGED2 (MAGE family member D2)
- MINDY1 (MINDY lysine 48 deubiquitinase 1)
- MMP7 (matrix metallopeptidase 7)
- MPC2 (mitochondrial pyruvate carrier 2)
- MSMO1 (methylsterol monooxygenase 1)
- MVP (major vault protein)
- NDRG2 (NDRG family member 2)
- NIPSNAP1 (nipsnap homolog 1)
- NUPR1 (nuclear protein 1, transcriptional regulator)
- OBSL1 (obscurin like cytoskeletal adaptor 1)
- OPN3 (opsin 3)
- OXTR (oxytocin receptor)
- PBLD (phenazine biosynthesis like protein domain containing)
- PDLIM1 (PDZ and LIM domain 1)
- PDZK1 (PDZ domain containing 1)
- PPP1R3C (protein phosphatase 1 regulatory subunit 3C)
- PROM1 (prominin 1)
- PTX3 (pentraxin 3)
- QPRT (quinolinate phosphoribosyltransferase)
- RABAC1 (Rab acceptor 1)
- RARRES1 (retinoic acid receptor responder 1)
- SEL1L3 (SEL1L family member 3)
- SERPINA3 (serpin family A member 3)
- SERPINA5 (serpin family A member 5)
- SESN1 (sestrin 1)
- SLC4A4 (solute carrier family 4 member 4)
- SPINK1 (serine peptidase inhibitor Kazal type 1)
- SRC (SRC proto-oncogene, non-receptor tyrosine kinase)
- STAT1 (signal transducer and activator of transcription 1)
- SULT1C2 (sulfotransferase family 1C member 2)
- SYNE2 (spectrin repeat containing nuclear envelope protein 2)
- TBX2 (T-box transcription factor 2)
- TM4SF4 (transmembrane 4 L six family member 4)
- TMSB15A (thymosin beta 15A)
- TNS3 (tensin 3)
- TSKU (tsukushi, small leucine rich proteoglycan)
- TSPAN13 (tetraspanin 13)
- TSPAN8 (tetraspanin 8)
- TSPYL5 (TSPY like 5)
- TYROBP (transmembrane immune signaling adaptor TYROBP)
- UGT2B28 (UDP glucuronosyltransferase family 2 member B28)
- VAT1 (vesicle amine transport 1)
- WWOX (WW domain containing oxidoreductase)
- ZFAND6 (zinc finger AN1-type containing 6)

Down-regulated or lower (104):
- ADAM9 (ADAM metallopeptidase domain 9)
- AEBP1 (AE binding protein 1)
- ALDH1A3 (aldehyde dehydrogenase 1 family member A3)
- AREG (amphiregulin)
- ARHGDIA (Rho GDP dissociation inhibitor alpha)
- ASPH (aspartate beta-hydroxylase)
- ASPN (asporin)
- BCAP29 (B cell receptor associated protein 29)
- BOP1 (BOP1 ribosomal biogenesis factor)
- CALD1 (caldesmon 1)
- CCL20 (C-C motif chemokine ligand 20)
- CCN1 (cellular communication network factor 1)
- CCN2 (cellular communication network factor 2)
- CD200 (CD200 molecule)
- CD24 (CD24 molecule)
- CD55 (CD55 molecule (Cromer blood group))
- CD9 (CD9 molecule)
- CEMIP (cell migration inducing hyaluronidase 1)
- CEMIP2 (cell migration inducing hyaluronidase 2)
- COL10A1 (collagen type X alpha 1 chain)
- COL11A1 (collagen type XI alpha 1 chain)
- COL1A2 (collagen type I alpha 2 chain)
- COL3A1 (collagen type III alpha 1 chain)
- COL5A2 (collagen type V alpha 2 chain)
- COL6A3 (collagen type VI alpha 3 chain)
- COMP (cartilage oligomeric matrix protein)
- CSGALNACT1 (chondroitin sulfate N-acetylgalactosaminyltransferase 1)
- CXCL1 (C-X-C motif chemokine ligand 1)
- CXCL3 (C-X-C motif chemokine ligand 3)
- DDX21 (DExD-box helicase 21)
- DUSP6 (dual specificity phosphatase 6)
- EIF5A (eukaryotic translation initiation factor 5A)
- ENO1 (enolase 1)
- ENOPH1 (enolase-phosphatase 1)
- EPCAM (epithelial cell adhesion molecule)
- EREG (epiregulin)
- ESR1 (estrogen receptor 1)
- ETS2 (ETS proto-oncogene 2, transcription factor)
- EVI2A (ecotropic viral integration site 2A)
- EXOSC4 (exosome component 4)
- F2RL1 (F2R like trypsin receptor 1)
- FHL2 (four and a half LIM domains 2)
- FOSL1 (FOS like 1, AP-1 transcription factor subunit)
- GAL (galanin and GMAP prepropeptide)
- HES1 (hes family bHLH transcription factor 1)
- HIF1A (hypoxia inducible factor 1 subunit alpha)
- HK2 (hexokinase 2)
- ICAM1 (intercellular adhesion molecule 1)
- IER3 (immediate early response 3)
- IFRD2 (interferon related developmental regulator 2)
- IGF1 (insulin like growth factor 1)
- IGHM (immunoglobulin heavy constant mu)
- INHBA (inhibin subunit beta A)
- INPP1 (inositol polyphosphate-1-phosphatase)
- ITGA6 (integrin subunit alpha 6)
- ITGB5 (integrin subunit beta 5)
- JAG1 (jagged canonical Notch ligand 1)
- KIT (KIT proto-oncogene, receptor tyrosine kinase)
- KRT18 (keratin 18)
- KRT8 (keratin 8)
- LRIG1 (leucine rich repeats and immunoglobulin like domains 1)
- LRRC15 (leucine rich repeat containing 15)
- MAFF (MAF bZIP transcription factor F)
- MCL1 (MCL1 apoptosis regulator, BCL2 family member)
- MXRA5 (matrix remodeling associated 5)
- MYB (MYB proto-oncogene, transcription factor)
- MYC (MYC proto-oncogene, bHLH transcription factor)
- NOP56 (NOP56 ribonucleoprotein)
- NTRK2 (neurotrophic receptor tyrosine kinase 2)
- NVL (nuclear VCP like)
- ODC1 (ornithine decarboxylase 1)
- OLFML2B (olfactomedin like 2B)
- OSBPL10 (oxysterol binding protein like 10)
- PAICS (phosphoribosylaminoimidazole carboxylase and phosphoribosylaminoimidazolesuccinocarboxamide synthase)
- PHLDA1 (pleckstrin homology like domain family A member 1)
- PHLDA2 (pleckstrin homology like domain family A member 2)
- PLAU (plasminogen activator, urokinase)
- PLOD2 (procollagen-lysine,2-oxoglutarate 5-dioxygenase 2)
- RAPGEF5 (Rap guanine nucleotide exchange factor 5)
- SEH1L (SEH1 like nucleoporin)
- SERPINE1 (serpin family E member 1)
- SFRP4 (secreted frizzled related protein 4)
- SHC1 (SHC adaptor protein 1)
- SLC12A2 (solute carrier family 12 member 2)
- SLC16A3 (solute carrier family 16 member 3)
- SOCS2 (suppressor of cytokine signaling 2)
- SPRY1 (sprouty RTK signaling antagonist 1)
- SPRY4 (sprouty RTK signaling antagonist 4)
- SPTAN1 (spectrin alpha, non-erythrocytic 1)
- STIP1 (stress induced phosphoprotein 1)
- SULF1 (sulfatase 1)
- SYNCRIP (synaptotagmin binding cytoplasmic RNA interacting protein)
- TCF7L2 (transcription factor 7 like 2)
- TFF3 (trefoil factor 3)
- TFRC (transferrin receptor)
- THBS1 (thrombospondin 1)
- THBS2 (thrombospondin 2)
- THY1 (Thy-1 cell surface antigen)
- TNC (tenascin C)
- TSPAN4 (tetraspanin 4)
- VCAN (versican)
- VSNL1 (visinin like 1)
- XIST (X inactive specific transcript)
- YWHAE (tyrosine 3-monooxygenase/tryptophan 5-monooxygenase activation protein epsilon)
